Organism: Mus musculus
Source: Enrichr library RummaGEO DrugPerturbations 2025
Set type: genes differentially expressed after treatment with a drug or compound
Resource: https://rummageo.com/

Up-regulated or higher (86):
Gap43, Ctf1, Zscan25, Sesn2, Ddx59, Mdk, Amacr, DYNLT2, Id1, Cd109, Cirbp, Fibcd1, Hemk1, Vstm2a, Tnmd, Dlk1, Zfp784, Apod, Scpep1, Itga8, Chi3l1, Tbx2, Efcab8, Fam174b, Tef,
Ide, Tcfl5, Klhl21, Igf2, Tgm5, Ano5, Msrb1, Plk2, Prnp, Jph2, Rnf19a, Nipal4, Cd34, Col6a6, Cftr, Ddr1, Fst, Aldh1a3, Slc1a5, Sertad1, Frem1, Impact, Pdgfrl, Steap3, Klf4,
Dlx1, Cd36, Srrm4, Dnajb5, Gpc3, Ctse, Dusp1, Clstn2, Col15a1, Ddit4, Wdr6, Tmem37, Junb, Btg2, Prr5l, Ndufa11, Ina, Gadd45b, Mmp12, Limch1, Selenow, Vsnl1, Fabp3, Arl5b, Lif,
Hdgfl3, Slamf7, Prrg3, Pigt, Nnt, Mafk, Rap1gap, Stpg3, Stap2, Wdfy1, Msx2

Down-regulated or lower (179):
Medag, Prr15, Pkhd1l1, Crb2, Gper1, Cit, Knl1, Hoxa10, Wt1, Rtel1, Ube2c, Sec16b, Hoxd4, Cks2, Pcdh17, Slx4ip, Dlgap5, Parp3, Mki67, Lgr6, Itga4, Hoxd10, Fubp1, Tnrc6a, Cep290,
Htr5a, Ccnb2, Espl1, Depdc1a, Aspm, Cdc20, Hoxd11, Arsj, Arid1a, Kif20b, Pabpn1, Ddx11, Cenpl, Mllt10, Sgo1, Tspan13, Cep89, Knstrn, Ints6, Csgalnact1, Tacc3, Stxbp5, Epyc, Rnf150, Cdca3,
Cenpa, Bub1b, Tmem204, Cc2d2a, Tbx5, Trim59, Slc16a3, Lhx2, Mogs, Lrrk2, Git2, Cpap, Depdc1b, Hmmr, Haus3, Cenpf, EIF2S3, Pcdha7, Ndc80, Ccnb1, Ckap5, Bub1, Adipoq, Ptgir, Emsy,
Ckap2l, Ccnf, Ksr1, Map3k4, Ect2, G2e3, KIAA0586, Myo3a, Lrp4, Zic1, Terf1, Tns2, Mlh1, Hapln1, Bmp5, Kpna2, Mapkapk2, Pimreg, Tubgcp4, Nuf2, Tnfrsf25, Prr11, Kif20a, Cdkn3, Il1r1,
Add3, Nusap1, Sapcd2, Col9a1, Kdm6a, Cip2a, Birc5, Trerf1, Ubr2, Cdc25b, Hyls1, Parpbp, Uhrf2, Anln, SGO2, Hoxc5, Kif18a, C1qtnf2, Igf2bp1, Odf2l, Arhgef39, Kif22, Kif21b, Lactb2, Tspan15,
Clock, Kif2c, Cep170, Kif1b, Prc1, Sos1, Pif1, Ttk, Cep55, Eme1, Zfp207, Zbtb18, Pcdhac1, Hoxc10, Kdm5c, Hddc3, Ccdc14, Aurka, Cenpe, Pafah1b2, Cav3, Ktn1, Cep192, Mettl16, Robo1,
Sox6, Plk1, Itih2, Abi2, Ms4a2, Hoxc11, Ankle1, Shcbp1, Troap, Enpp2, Cyp39a1, Hnrnph1, Cdc25c, Kif14, Faap24, Neurl1b, Rpl29, Abhd14b, Sall1, Pth1r, Zmym2, Kif23, Cdca2, Nek2, Gfpt2,
Tpx2, Arl6ip1, C2cd5, Ccna1

Gene set: GSE67266 5 V 1 ETOPOSIDE MOUSE
Study: GSE67266
